Organism: Homo sapiens
Source: Harmonizome dataset CM4AI KOLF21J CRISPRi Gene Perturbation Atlas
Set type: gene perturbation
Association: gene-gene perturbation associations by differential expression of gene A following perturbation of gene B
Measurement: gene expression by RNA-seq

Increased expression (249):
OR56A3, ACTA2, CPLX4, PROZ, NOD2, CNTN3, WDR93, CD69, FRK, C8orf48, TMEM235, STAB1, TSGA10IP, VTN, ZNF804B, CASQ2, NLRP3, SOST, GLRA1, FNDC11, PPP1R3G, GSDMA, OLFM4, TUBB8, XCL1,
LILRB3, RBP4, HBA1, CCL5, DUSP10, NANOS2, DKK2, TMEM176A, UGT1A8, SOX14, SHE, GZMM, LOXL4, SPINK1, MFAP5, RNASE6, FGF9, AIPL1, CIMIP2B, ITIH2, PNLDC1, RASGRF1, CYP4A22, PTGS2, ATOH8,
RPL3L, KCNIP3, CTRB2, TTLL2, SPDYE11, BTBD16, TREML2, IL2RA, NR4A3, SPMIP9, ST6GALNAC2, ADGRG3, MGAT4D, STX11, SRGN, TBC1D3L, NEURL3, MYEOV, TTR, ST6GALNAC1, YIPF7, OTOF, MCTS2, GSG1L2, PEAK3,
CFAP206, TRARG1, MYOCOS, CCN3, MISP3, SEPTIN14, MYL10, UGT2B7, FCER2, C3orf80, CLIP4, RLBP1, ZNF99, SLC22A10, SIX2, SLC5A9, CHRND, PTP4A1, LRIT3, SCRT1, TBX10, GATA3, PARVG, COX8C, FMR1NB,
OOSP1, PRRT4, NHLRC4, IL5, GPR52, GBA3, CERKL, POF1B, HCRT, GSTT2B, GCOM1, DGCR6, HPN, FAM177B, NPBWR1, CDC20B, DNAH10, OCM, PHOSPHO1, C10orf120, SLC25A52, MBOAT4, TMEM132E, ABCG8, EDN2,
SUPT20HL1, DNAH12, TCP11X2, APOC4, EGR2, SPATA9, C8G, PRR35, B4GALNT1, CTSS, PGR, RGS8, CLEC18A, LRRK2, P2RX3, P2RX2, RANBP3L, FAM209B, C22orf42, GP1BB, COX7B2, MUC17, BCO1, VWA7, TIPE2,
STRC, LRRC38, IL10RA, NTSR2, EPO, ANGPTL6, BPIFC, TRAM1L1, ANXA1, AMDHD1, TBC1D28, DBX1, FOXP3, RNF224, GPRC5D, TMEM86A, ASCL3, FGF18, CSPG4, KCNK16, KIF4B, CHAT, OXCT2, HPS1, CEP95,
PRKAB2, GJA1, SP4, SLC25A18, ADAMTS16, ICE1, TNFRSF21, PHF20L1, MED12L, CD96, TPPP, HEATR1, MTRFR, TMEM135, PTPN3, SMC1B, ADRA1D, VSTM2B, PDE8B, BICD1, RABGGTB, AP5M1, SLC27A6, TXNRD1, ASB2,
LYNX1, TMEM100, ANKS4B, TRIM35, SOCS1, STK36, THRA, KLHL18, CTNND2, STRBP, CASR, HSPBP1, EPAS1, ZNF282, OAT, PHLPP1, TBL3, NANOS1, NUAK2, PNN, PRSS8, ADM, MAMDC2, NUDT2, STMP1,
RNF138, SOX7, GADD45A, ZNF789, MAPK11, INHBE, VMAC, ECE2, DENND2D, AGPAT1, CCDC175, SELENOH, TCAF1, PREB, TMEM250, ZNF704, USH2A, TOB1, G3BP2, AGTPBP1, TBCCD1, ATP23, LDLRAD3, GRM7

Decreased expression (142):
LYG1, FNDC7, CERCAM, SMIM1, SOX6, LYSMD1, PCDHGA7, SSC5D, CMPK2, SIAH3, ISM2, SPINK6, IGFL4, LOX, SLC6A3, CFAP157, LIPT2-AS1, ENPP6, ABCD1, AGBL4, CXCL1, XKRX, AVPR1B, DDX28, SLC25A30,
CORO6, PAX7, C5orf58, SLC22A6, NT5C1B, SLC9C2, IZUMO1, CRYBA4, CD226, TMEM215, EFCAB9, RPS26, ZNF165, KCNK13, SAMD10, STUB1, NDUFB10, ALG10, SLC4A5, SLC47A1, AARS2, PRPF3, SRRM2, EXOC6, TPD52L1,
PGAM5, RBM34, ALDH2, HMGN4, PCDH20, NPY5R, IL17D, ZDHHC16, PLCXD3, PTH2R, CFAP90, ACVR1C, CASD1, STX8, DDX60, HLA-DRA, P2RX5, ING3, RAD23B, RHBDD3, SPTBN4, SNRNP200, ATF7IP, NUDT11, SPRED2,
SMURF2, YBX3, ARHGEF4, TOR1A, TMEM243, TTLL5, PCDHGA1, MATN1, TRABD, PDGFRA, SOD1, PHF5A, MLF2, SLC25A20, ALG5, RPL19, FKBP5, RRAGA, TEX10, CABYR, ADGRD2, ANKDD1B, KCTD19, CAV2, ACADM,
GRM3, RDH5, DMAC2L, NRP2, YARS2, HEBP1, IGBP1, CATSPERQ, PPP2R5B, PCDHA9, FZD9, NCAN, CCDC183, TEKT3, PLAAT4, PSMA1, LIAT1, BOP1, PDE3A, NTPCR, HHLA1, PHF23, UCK2, ZNF658, ZNF696,
MOG, EIF5A2, PSMC3IP, SHOC1, WDFY2, FRS2, IFTAP, MYADM, TIMM9, CUX2, CCDC22, TRIOBP, SERPINE2, HS2ST1, FABP3, FGF23, MIMS2

Set: MORN4
MORN repeat containing 4 (NCBI Entrez Gene Database, 118812)
